Organism: Mus musculus
Source: Enrichr library RNAseq Automatic GEO Signatures Mouse
Set type: genes differentially expressed between conditions of a GEO RNA-seq study

Up-regulated or higher (250):
A4galt, Abra, Adamtsl5, Adcy4, Adgre5, Adgrf5, Adgrl4, Afap1l1, Akt3, Alpk2, Alpk3, Amigo1, Amotl1, Angptl2, Aqp1, Arhgef17, Arrdc3, Asb2, Atoh8, B3galnt2, BC028528, BC068281, Bgn, C1qtnf3, C2cd2,
Ca14, Card19, Casr, Cav1, Ccdc80, Ccn2, Cd93, Cdh5, Cdk5rap1, Cfap74, Cilp, Cilp2, Clec16a, Coch, Col15a1, Col22a1, Col6a1, Col6a2, Col8a1, Col8a2, Colec12, Comp, Crispld1, Csrp3, Cyyr1,
D2hgdh, Dach1, Dchs1, Dennd2a, Dennd5a, Depp1, Det1, Dlc1, Dnaja4, Dnajb4, Dpp9, Dpysl3, Dusp18, Dusp3, Dysf, Ednrb, Eeig2, Efcc1, Emcn, Emilin1, Emilin3, Eng, Epb41l2, Esm1, Esp18,
Ets1, Fam120b, Fam220a, Fbln2, Fez2, Fgd5, Fgf6, Fgfr1, Fhod1, Fibin, Filip1, Flnc, Flt1, Fmo1, Fmo2, Foxn3, Fstl1, Gabrg2, Gid4, Gjc1, Glipr2, Gm15833, Gm28661, GM42641, Gng11,
Golga4, Gpr165, Gpr4, Gucy1a2, H1f4, H2bc6, Hacd1, Hecw2, Hhipl1, Higd1b, Hivep2, Hk2, Hmcn2, Hspa1l, Hspb7, Hspg2, Il17rd, Ilrun, Ip6k3, Irs1, Itga11, Itga9, Itpkb, Jcad, Kbtbd12,
Kcnc1, Kcnn3, Kcp, Klf11, Klhl34, Lama4, Large1, Lin7a, Lyve1, Mamdc2, Man2a2, Map1a, Map3k7cl, Mast2, Mgme1, Mib2, Mmrn2, Mtg1, Musk, Mxra8, Myh10, Myo18b, Nes, Nid1, Nos3,
Notch4, Nox4, Nrep, Nrxn1, Opa3, Ostn, P3h3, P4ha1, Pakap, Pcdh12, Pcnt, Pdgfra, Pdgfrl, Phf19, Phyhd1, Plod1, Ccn3, Plxnd1, Ppara, Ppm1b, Ppp1r27, Prelp, Prex2, Ptprb, Ptprr,
R3hdm2, Rab11fip3, Rapgef1, Rasip1, Rassf8, Rbms2, Rftn1, Rftn2, Rgcc, Rgs4, Rgs5, Rgs7bp, Rilpl1, Rin3, Ripor1, Rnf217, RP23-389K5.5, Rusc2, S1pr1, Samd4, Sctr, Sec23a, Sema3g, Serpinb1c, Serpinh1,
Sh2d3c, She, Slc16a3, Slc25a25, Slc25a33, Slc38a4, Slc47a1, Slfn5, Smad3, Smtnl2, Sod3, Sptbn1, Srpx2, Ssc5d, Ssu2, St6galnac5, Stat5b, Stbd1, Stk40, Sulf1, Tecr, Tfpi2, Tgm2, Thbs3, Thbs4,
Tie1, Timp4, Tlcd3b, Tmem100, Tmem200b, Tmem204, Tmem255b, Tmem74b, Tmod2, Trak2, Trim63, Tspan2, Vash1, Vcan, Vim, Xirp1, Xirp2, Ybx2, Zbtb4, Zbtb47, Zfp1009, Zfp583, Zfp691, Zswim9, Zyg11a

Down-regulated or lower (250):
2610528J11Rik, 6430548M08Rik, Aadac, Abcc3, Abcg4, Abhd12b, Abracl, Acp3, Acsl5, Adh7, Adnp, Akirin1, Akr1b8, Akr1d1, Aldh3b3, Alkbh1, Ammecr1, Ankk1, Arg1, Arpc5, Ass1, Atrip, BC064078, BC100530, Bcl3,
Blk, Blmh, Blvrb, Btg1, Ca12, Casp14, Cblc, Ccdc7b, Ccl20, Ccr5, Cd3d, Cdcp1, Cdh1, Cdkn2a, Cebpa, Ces2c, Chi3l1, Ckap4, Ckmt1, Clec2f, Clec2g, Coro2a, Csta1, Cstb, Cstf3,
Cxadr, Cxcr6, Cyp3a13, Cyp4f16, Dcaf17, Dcst1, Dcst2, Ddr1, Defb3, Dusp5, Ear6, Eif4a1, Ell2, Elmo3, Elovl7, Endou, Erdr1x, Esd, Esrp1, Fabp5, Fam110c, Fam32a, Fnbp1l, Gclc, Gclm,
Gipc2, Gjb2, Gk, Glyat, Gm12366, GM20390, Gm3468, Gm42715, Gm6863, Gm8292, Gm9887, Gml, Gpr183, Gpx2, Gss, Gsta1, Gsta4, Gsta5, Gsto1, H2-M2, Hcst, Hif1a, Hmgcr, Hsd17b7, Htatip2,
Idi1, Idi2l, Ikbke, Ikzf3, IL1F9, Il1r2, Il20ra, Il23r, Il36a, Kdf1, Klk2-ps, Klk6, Klk7, Krt1, Krt42, Krt6b, Krt90, Large2, Lat, Lce1m, Lcn2, Lipn, Lpcat3, Lpo, Lypd6b,
Magi3, Mcc, Mcpt2, Mlkl, Mpdu1, Mroh3, Msmo1, Myd88, Myo5b, Nabp1, Nfkbiz, Nhp2, Nipal2, Nme1, Nod2, Npm3, Nqo1, Ormdl2, Otop3, Otulinl, Pabpc1, Pawr, Pdcd1, Pglyrp4, Pgrmc1,
Phgdh, Pla2g4e, Plpp2, Plpp6, Procr, Prom2, Prr13, Ptges, Ptgr1, Pthlh, Ptpn6, Ptprcap, Rab11fip1, Rbm3, Rdh11, Rnase2a, Rnase2b, Rnf149, Rnf183, RP23-325D10.3, Rpl12, Rps12-ps10, Rps12-ps3, Rps25-ps1, Rps27a,
S100a8, S100a9, Saa1, Saa2, Sack1f, Sat1, Scart1, Tdh, Sele, Serpina3i, Sgpp2, Shf, Siglece, Skint3, Slc1a4, Slc28a3, Slc35f2, Slc3a2, Slc5a1, Slc6a14, Slc6a9, Slc7a11, Slc7a1, Slc7a3, Smagp, Smox,
Smpdl3b, Snn, Snx22, Sowahc, Sp9, Sprr1b, Sprr2a1, Sprr2a2, Sprr2a3, Sprr2b, Sprr2d, Sprr2f, Sprr2g, Sprr2h, Sprr2i, Sprr2j-ps, Sptlc1, Sptlc2, Stfa1, Stx19, Stxbp2, Styk1, Suco, Sult4a1, Syt16,
Taf9, Tkt, Tlr1, Tmem102, Tmem165, Tmem68, Tmigd1, Tmprss4, Traf3ip2, Trdc, Trgc1, Tsku, Ttpa, Tuba1c, Twf1, Txn1, Txndc17, Uox, Urah, Wfdc17, Wfdc21, Zc3h12a, Zdhhc20, Zmynd15

Gene set: Transcript Tongues 4-Nqo Ethanol GSE62125 3
Study: GSE62125
